CPC004 HCC515 6H-psb 06126-10.0
Homo sapiens, Enrichr library LINCS L1000 Chem Pert

Set type: genes differentially expressed after treatment with a drug or compound
Resource: https://clue.io/

Up-regulated or higher (44):
CCND2, ATP6V0A1, YME1L1, DBP, BCKDK, RELB, AMDHD2, DKFZP434A062, CYP1A2, ARFGAP1, ABCB6, IGHM, ITGA4, HUS1, HUNK, SNHG20, RAP1GAP, CHRNG, ANKRA2, FBXO9, TBC1D1, ATP6V1C1, TANK, DNAH3, ARHGAP22,
PTH, HDC, COPS2, JAG2, ITM2B, KIF18B, FSD1, ALB, ASRGL1, ITGB1BP1, FAM131B, ADCY2, RTN3, RPS6KB1, FBXO7, PGAM1, ARHGAP12, CHAC1, ARF6

Down-regulated or lower (29):
ACSBG1, AKR1C1, CASP10, GLRX, DYRK1B, HCN2, CSNK1A1, LARP1, BAHD1, LHX1, ATP6V1D, CIB2, LINC01565, ADH5, ATXN7L1, NVL, CYP2A7, CNOT4, ADGRB1, HLA-DMA, PLEKHH3, CACNB1, EIF4EBP1, DOCK5, GOLPH3,
FOLH1, ITGB5, GUCY1A2, HAT1
